Organism: Homo sapiens
Source: Harmonizome dataset NIBR DRUG-seq U2OS MoA Box Gene Expression Profiles
Set type: drug perturbation
Association: gene-drug perturbation associations by differential expression of gene following drug perturbation
Measurement: gene expression by RNA-seq

Increased expression (25):
FKBP1A, PDIA4, APRT, NDUFA11, VKORC1, IFITM3, RPL18A, CDC20, FKBP1C, KRT81, SEMA4A, TAGLN, IL34, MYL2, SNRPA, PRKAR2A, EIF5AL1, NDUFA7, ZNF740, TMPRSS9, SLC12A7, KRT17, CPNE1, BIN3, CD63

Decreased expression (139):
UQCRH, DHRS2, TUBA1B, SLC41A3, GOSR2, CEBPZOS, CLN6, ATG12, TRIM41, JPT2, TLNRD1, JPT1, NAA50, ID1, RPS4X, GLTP, RBMXL1, DOLPP1, MT1E, AMOTL2, ALG1, GNAS, PAPOLA, NME1-NME2, CDC45,
TSR3, TSEN34, TMEM150A, CCT6A, TZMP1, EED, USP14, COQ8A, RPL4, PPIL1, AIMP1, DERA, RPL41, ELAVL1, PSMC2, ARID5A, RPL19, TMEM230, COPRS, POLE3, POLGARF, EEF1E1, TUBA1C, OLA1, SRSF9,
RPS12, MRPS26, CCND2, ASB1, DEGS1, DDX56, ELOVL5, NOL6, POLR2G, TXNL4A, TFDP1, ARPC1B, TOMM5, ZNF787, GNPDA1, NDUFS3, PCNP, PRKAR1A, TRNAU1AP, IDI1, TYMS, RPL23A, PPT1, PCBP1, CFLAR,
MXI1, KMT5B, MRPL46, ZMAT3, AGPAT5, CELF1, RPL22, REEP5, TRIM7, STK16, RNASE1, RAD51C, KDELR2, ATP5ME, ALDH18A1, FBXO22, HMMR, SRI, MYL12B, NDUFS4, MOB3C, TMEM38A, COTL1, CDK5RAP3, TXNRD1,
GPS2, TWF1, UBLCP1, RIC8A, ARPP19, SNX12, XPO1, SLC35E3, KDM3B, RFTN1, HSPD1, HIF1A, CPSF6, BTN2A1, IGF2R, VCP, ZNF672, POMP, HNRNPA2B1, ENTPD4, SNRPC, LIN37, PAPSS1, GINS2, ARF4,
MIEN1, TOMM22, ESS2, VIM, RER1, NIPSNAP3A, EIF1, DEDD2, GNB1, RPS24, FEZ2, XAGE1A, NOTCH1, DPCD

Gene set: AD-09-MD49_10uM
Dose=10uM, 2-Chloro-4-[(3s,3as,4s)-4-Hydroxy-3-Methoxy-3a,4,5,6-Tetrahydro-3h-Pyrrolo[1,2-B]pyrazol-2-Yl]-3-Methylbenzonitrile, Androgen receptor modulator targeting AR (Novartis, 71239417)
Link: https://pubchem.ncbi.nlm.nih.gov/compound/71239417
